familial hypercholesterolemia DOID-13810 human GSE6088 sample 908
Homo sapiens, Enrichr library Disease Perturbations from GEO

Study: GSE6088
Set type: genes differentially expressed in disease samples or models against controls
Resource: http://www.ncbi.nlm.nih.gov/geo/

Up-regulated or higher (283):
ADSL, ANKRD36, ANXA11, ANXA2, AP1G2, ARF4, ARHGAP15, ARHGEF18, ARL6IP5, ATP5F1C, ATP5F1E, ATP5MG, ATP5MK, ATP5PD, BACC1, BEX3, BHLHE40, BIN2, BIRC2, BLOC1S4, C12orf57, C16orf54, CAPN2, CARD8-AS1, CCL5,
CD2, CD27, CD3D, CD69, CDC42, CDC42SE2, CDIPT, CEBPB, CENPK, CFL1, CISH, CLC, CLDND1, CLIC1, CMC1, CMTM6, COPB1, COX6B1, COX7A2, CPA3, CRIP1, CRYZ, CSF2RB, CUTA, CUTALP,
CWC15, DDX47, DEFA3, DEFA4, DENND2D, DHX15, DIMT1, DNAJB1, DPM1, DUSP1, DYNLL1, DYNLT1, DYNLT3, EGR1, EIF1, EIF3H, EIF3K, EMB, EOMES, EXOC1, FAM117A, FAM13A, FAM21D, FBXL3, FCER1A,
FOS, FSAF1, FTH1P5, FXYD5, GAPDH, GATA3, GIMAP4, GIMAP5, GIMAP6, GMFG, GNG5, GPR183, GSKIP, GSTK1, GTF3A, GTF3C6, GZMK, H2BC12, H3-3B, H3P6, HINT1, HLA-C, HLA-DQA1, HLA-G, HMGN1,
HNRNPA1P10, HNRNPA3, HSPA1A, HUWE1, IARS1, IER2, IGHG2, IL10RA, IL32, IMPA1, ISCA2, ISCU, ITGAL, ITGB2-AS1, ITK, ITM2A, ITM2B, JTB, JUNB, KAT2B, KLF6, KRT10, LBR, LCK, LDHA,
LOC100505497, LPAR6, LRRC47, LRRN3, LTB, LTF, LYSMD2, MAT2B, MDFIC, METTL23, MKNK2, MMADHC, MOB4, MORC2, MRFAP1, MRPL3, MRPL36, MS4A3, MT-CO1, MT-ND2, MYL12B, MYL6, NACA, NAMPT, NARS1,
NBPF14, NBPF15, NDUFA12, NDUFA3, NDUFB8, NDUFB9, NDUFS5, NFKBIZ, NHERF1, NHP2, NIBAN1, NLRC3, NLRC5, NOP10, NOSIP, OCIAD2, ODC1, PAG1, PARP4, PDCD10, PGAM1, PHB2, PLSCR3, PNP, PPA1,
PPIA, PPP1CB, PPP1CC, PPP1R18, PRKCQ, PRKCQ-AS1, PSMB4, PSMG2, PTGER2, PTGER4, PTPN6, PTPRO, PTTG1IP, RAC2, RAP1A, RASGRP1, RASSF3, RFLNB, RGS1, RGS2, RPL10, RPL12, RPL13, RPL17, RPL18,
RPL19, RPL21, RPL23A, RPL26, RPL29, RPL30, RPL31, RPL32, RPL34, RPL36, RPL36A, RPL37, RPL37A, RPL4, RPL41, RPL7A, RPLP0, RPS11, RPS14P3, RPS15, RPS15A, RPS17, RPS18, RPS20, RPS21,
RPS23, RPS24, RPS25, RPS26, RPS27, RPS28, RPS3, RPS3A, RPS4X, RPSA, RTRAF, S100A10, S100A11, S100A4, S1PR1, SACM1L, SLC12A7, SNRPB, SNRPD2, SPCS1, SRGN, SRSF5, STING1, STK17A, SYNE3,
TAF7, TAGAP, TAGLN2, TALDO1, TAP1, TCN1, THAP12, TMA7, TMSB10, TNFAIP3, TNFSF10, TOB1, TOMM6, TPT1, TRAT1, TRGC2, TUBA1A, UBA3, UBASH3A, UBB, UBC, UBE2Q2, UBL5, UCP2, UFC1,
UHRF2, UQCRB, VPS28, XIST, YWHAE, YWHAQ, ZC3H12D, ZNF266

Down-regulated or lower (317):
ACTB ACTR2 ACYP1 ADGRG1 ALDH9A1 ANKRD36B ANP32A ANP32B ARID1A ARPC2 ARPC5 ATF4 ATG16L2 ATM B2M BCL11B BRD2 BTG1 BTN3A1 BTN3A2 C1orf162 C6orf62 CAP1 CCNI CCR7
CD14 CD37 CD3G CD48 CD52 CD8A CELF2 CHCHD2 CHMP3 CHURC1 CLK1 CLUHP3 CMBL COLCA1 CORO1A COX4I1 COX6C COX7C CSDE1 CST7 CSTA CTSS CX3CR1 CXCR4 CYAT1
DCAF6 DDIT4 DDX17 DDX3Y DNAJB14 EEF1A1 EEF1B2 EEF1D EEF1G EIF1AY EIF2A EIF2S3 EIF3CL EIF3D EIF3I EIF4A1 EIF4B EPB41L4A-AS1 ERH ERP29 ETS1 EVI2B EVL FAU FBL
FCER1G FCMR FCN1 FGFBP2 FGL2 FGR FKBP5 FOLR1 FOXP1 FTH1 FTL GABARAPL2 GAS5 GIMAP1 GNB1 GNLY GOLGA8H GPRASP1 GPX4 GUSBP3 GVINP1 GZMA GZMB GZMH HBA1
HBB HBG2 HERPUD1 HLA-A HLA-B HLA-DPA1 HLA-DRA HLA-DRB1 HLA-DRB5 HLA-E HLA-F HLA-J HMGB1 HMGN2 HMGN3 HNRNPA1 HNRNPA2B1 HNRNPH1 HNRNPK HNRNPL HNRNPU HSP90AA1 HSP90AB1 HSPA8 ID2B
IFI30 IFITM1 IFITM2 IFITM3 IGLV2-23 IKZF1 IL7R IRF8 ITGB2 JCHAIN KCTD12 KDM5D KLRB1 KLRC1 KLRD1 KLRF1 KLRG1 KLRK1 KPNB1 LAP3 LBH LCP1 LINC00623 LITAF LOC100131541
LOC100131564 LOC100134445 LOC100190986 LOC100272216 LOC100506948 LOC100507625 LOC100510649 LOC440983 LOC727820 LUC7L3 LY75 LYZ MALAT1 MBNL1 MIR1244-3 MNDA MORF4 MORF4L1 MPEG1 MT-ATP6 MT-CO2 MT-CO3 MT-ND3 MT1E MT1HL1
MT1X MT2A NACA4P NDUFA1 NDUFS2 NEAT1 NELL2 NKG7 NOG NOP53 NORAD NPM1 NPTN NR3C1 NUCKS1 OAZ1 OGT OPHN1 OST4 OSTC P2RY8 PABPC4 PFDN5 PIK3IP1 PLAAT4
PLEK PLGLA PNISR PNRC1 POLR2J POLR2J2 PRF1 PRR11 PRR13 PSAP PSMB10 PSMB9 PTGES3 PTMA PTMAP5 PTP4A2 PTPRC PTPRCAP PVRIG RAB8A RACK1 RAP1B RASA2 RASA4 RASEF
RBM6 RBMXL1 RHOA RNASEK RNF166 RPL11 RPL13AP6 RPL18AP3 RPL23 RPL24 RPL28 RPL35 RPL35A RPL36AL RPL39 RPL5 RPL6 RPL7 RPL8 RPLP0P6 RPLP2 RPS13 RPS16 RPS19 RPS2
RPS29 RPS4Y1 RPS5 RPS6 RPS7 RPS8 RPS9 RSRP1 RUNX3 S100A12 S100A6 S100A8 S100A9 SATB1 SCAF11 SELL SEMA4D SET SETP4 SLA SLC16A7 SLC25A6 SLFN5 SMIM26 SNHG6
SNRK SNRPF SOD1 SRSF11 SSR2 STX16 SUMO2 SUN2 TENT2 TGFBI TGFBR2 TGFBR3 TM9SF2 TMED2 TMEM123 TMSB4X TNFSF13B TOMM20 TOMM7 TRIM22 TRIR TRMT112 TSC22D3 TUBA1B TUBA1C
TUBB TXNIP TYROBP UBE2L6 UHMK1 UQCRH USP9Y UXT VCAN WDR82 YWHAB YWHAZ ZFAS1 ZNF652 ZNF665 ZNF791 ZNG1A
